Set: sulmazole-2153
Species: Homo sapiens
Database: Harmonizome dataset CMAP Signatures of Differentially Expressed Genes for Small Molecules
Set type: small molecule perturbation
Association: gene-small molecule associations by differential expression of gene following small molecule perturbation
Measurement: gene expression by microarray

Increased expression (98):
PLEC GNG3 CDKN1C CAMKV PCBP4 USP18 GAS6 ZC3H7B BTN3A1 MAP4 NUP50 KRT6B FZD3 CYRIB ZNF862 ADD2 RFX2 ZNF668 LSM14B IL5RA ENTPD7 SPTBN1 TNFRSF10D CTSZ TAPT1
SPHK2 BTNL3 SLC35G2 H2AX HABP4 ADARB1 CRY2 PPARD HNRNPH1 ELK4 CACNG4 HSPG2 PFKFB4 CDC42BPA KIF5C ACYP1 CLGN BTRC NUDT7 MORN1 TULP3 NFKB2 UBOX5 FBXO2 TECPR2
MAP1A KCNS1 ATP9B MYL4 NMT2 AEN ATP13A2 APP CXCL6 PDLIM7 TSKU HLA-DPA1 NEK9 AHNAK2 MED25 CSF1 SLC13A3 ZER1 EFR3B RIPOR1 GDAP1 CXCR3 SLC2A1 STRA6 TRAF4
CNNM4 NPEPL1 MCAM MAP7 RXRB NCOA2 HOXC10 CAMSAP2 RECQL5 SYDE1 TMC7 PPP2R1B ENG ATP8A1 OAS2 TSC22D3 NFKBIB ZC3H13 CAMK4 USB1 FGFR1 CCDC57 ZBTB17

Decreased expression (99):
CNR2, TPCN1, GABRB2, GSTT1, ETV4, ATAT1, MYOZ3, PECR, MEFV, TBC1D19, ZNF350, CYP17A1, GLI3, PADI1, TUBA3C, FKBPL, SIGLEC15, PNOC, FOXN2, FDXR, CATSPERZ, KCNMB1, RPL13P5, SOCS7, H2AC8,
NHEJ1, ENTPD5, LZTS3, APOBEC2, ZC3H3, GSTA3, SCGB2A2, ZNF749, ASGR2, GPX2, LRFN4, CA11, WNT10B, PTTG3P, GJA1, RHBDF2, POLL, TFF2, NECAB3, SLPI, INO80D, DENND5B, TRPS1, ZBTB38, PODNL1,
DGKG, SLC12A8, BHLHE41, SEMA3G, NOD2, MYL5, WDR33, KDM5C, RETN, MAK, IL1R2, SOX12, C22orf46P, TRPV6, RAB3IL1, IGLL3P, TRPV1, SH3BGR, TOR4A, DGCR11, POM121L2, SMPD2, RAB13, TEDC2, DEAF1,
RRAS, NCALD, KLF1, GDPD3, BNC2, HEMK2, RAB33A, C5AR1, RAP1GAP2, ZNF219, MBNL3, TCTN1, SLC22A14, ELP6, YY2, DOC2A, FBP1, BTBD18, LTC4S, SCG5, CD70, CEP70, ZDHHC14, CD3D
